# CRCGN015_MCF10A.WT.HP_24H:C18

Organism: Homo sapiens
Source: Harmonizome dataset Carcinogenome Chemical Perturbation Carcinogenicity Signatures
Set type: small molecule perturbation
Association: gene-small molecule perturbation associations by differential expression of gene following small molecule perturbation
Measurement: gene expression by L1000 assay

1-nitronaphthalene 11.22 um perturbation at 24 h in MCF10A.WT.HP (Carcinogenome)

Increased expression (16):
TBX2, SNAP25, FKBP14, PACSIN3, SMIM40, STMN2, NEFM, SLC25A13, KDM5A, CKMT1A, PRR15L, AGR2, LAGE3, TEAD3, ADGRE5, PDLIM1

Decreased expression (10):
- ARPP19 (cAMP regulated phosphoprotein 19)
- KIF14 (kinesin family member 14)
- G3BP1 (G3BP stress granule assembly factor 1)
- MSN (moesin)
- TOMM70 (translocase of outer mitochondrial membrane 70)
- TMED10 (transmembrane p24 trafficking protein 10)
- CD81 (CD81 molecule)
- RAI14 (retinoic acid induced 14)
- HSPA8 (heat shock protein family A (Hsp70) member 8)
- MYC (MYC proto-oncogene, bHLH transcription factor)
